Organism: Homo sapiens
Source: Enrichr library LINCS L1000 Chem Pert
Set type: genes differentially expressed after treatment with a drug or compound
Resource: https://clue.io/

Up-regulated or higher (14):
HMOX1, RAB3GAP1, RSU1, ADH5, ZNF768, ARSD, DKFZP434A062, CDKN2D, AKT1, HLTF, AAGAB, GAPDH, ALMS1, MCTP1

Down-regulated or lower (16):
ALOX5AP, ATP6V0E1, CBS, CD7, CLIC4, COMT, CYP2A7P1, DHX29, EDA, FZD1, GUF1, LPGAT1, RAB11B, RPS6KA1, TMEM267, TNFRSF21

Gene list: CPC008 PC3 24H-BRD-K58853583-10.0
